Organism: Homo sapiens
Source: Harmonizome dataset Tahoe Therapeutics Tahoe 100M Perturbation Atlas
Set type: drug perturbation
Association: gene-drug perturbation associations by differential expression of gene following drug perturbation
Measurement: gene expression by RNA-seq

Increased expression (100):
- HSP90AB1 (heat shock protein 90 alpha family class B member 1)
- KDM3A (lysine demethylase 3A)
- NPM1 (nucleophosmin 1)
- PTMA (prothymosin alpha)
- RPS12 (ribosomal protein S12)
- JMJD1C (jumonji domain containing 1C)
- ASPH (aspartate beta-hydroxylase)
- BNIP3 (BCL2 interacting protein 3)
- KMT2C (lysine methyltransferase 2C)
- RPL23 (ribosomal protein L23)
- CANX (calnexin)
- RPS6 (ribosomal protein S6)
- OGA (O-GlcNAcase)
- GOLGA4 (golgin A4)
- RPS3 (ribosomal protein S3)
- HSPA5 (heat shock protein family A (Hsp70) member 5)
- HNRNPU (heterogeneous nuclear ribonucleoprotein U)
- PRKDC (protein kinase, DNA-activated, catalytic subunit)
- ZNF292 (zinc finger protein 292)
- ENO1 (enolase 1)
- HNRNPA2B1 (heterogeneous nuclear ribonucleoprotein A2/B1)
- RPS8 (ribosomal protein S8)
- CCDC47 (coiled-coil domain containing 47)
- AKAP12 (A-kinase anchoring protein 12)
- EIF4B (eukaryotic translation initiation factor 4B)
- EIF3A (eukaryotic translation initiation factor 3 subunit A)
- HMGB2 (high mobility group box 2)
- PHF21A (PHD finger protein 21A)
- HSP90B1 (heat shock protein 90 beta family member 1)
- YWHAZ (tyrosine 3-monooxygenase/tryptophan 5-monooxygenase activation protein zeta)
- SYNE2 (spectrin repeat containing nuclear envelope protein 2)
- USP34 (ubiquitin specific peptidase 34)
- MATR3 (matrin 3)
- ZNF638 (zinc finger protein 638)
- TPR (translocated promoter region, nuclear basket protein)
- SCAF11 (SR-related CTD associated factor 11)
- RPL4 (ribosomal protein L4)
- HNRNPH1 (heterogeneous nuclear ribonucleoprotein H1)
- HSPD1 (heat shock protein family D (Hsp60) member 1)
- MARCHF6 (membrane associated ring-CH-type finger 6)
- PGK1 (phosphoglycerate kinase 1)
- RPL37A (ribosomal protein L37a)
- DST (dystonin)
- KIF5B (kinesin family member 5B)
- FNDC3B (fibronectin type III domain containing 3B)
- RAB6A (RAB6A, member RAS oncogene family)
- SPAG9 (sperm associated antigen 9)
- AKT3 (AKT serine/threonine kinase 3)
- UBE3A (ubiquitin protein ligase E3A)
- RNF130 (ring finger protein 130)
- NAP1L1 (nucleosome assembly protein 1 like 1)
- ERO1A (endoplasmic reticulum oxidoreductase 1 alpha)
- RPLP1 (ribosomal protein lateral stalk subunit P1)
- PNISR (PNN interacting serine and arginine rich protein)
- DNAJC5 (DnaJ heat shock protein family (Hsp40) member C5)
- BZW1 (basic leucine zipper and W2 domains 1)
- CALM2 (calmodulin 2)
- RBM39 (RNA binding motif protein 39)
- NSD3 (nuclear receptor binding SET domain protein 3)
- HSP90AA1 (heat shock protein 90 alpha family class A member 1)
- AP3B1 (adaptor related protein complex 3 subunit beta 1)
- TAF15 (TATA-box binding protein associated factor 15)
- YWHAE (tyrosine 3-monooxygenase/tryptophan 5-monooxygenase activation protein epsilon)
- PSMA7 (proteasome 20S subunit alpha 7)
- MIB1 (MIB E3 ubiquitin protein ligase 1)
- UACA (uveal autoantigen with coiled-coil domains and ankyrin repeats)
- GJA1 (gap junction protein alpha 1)
- NIPBL (NIPBL cohesin loading factor)
- DCBLD2 (discoidin, CUB and LCCL domain containing 2)
- TPT1 (tumor protein, translationally-controlled 1)
- PDS5B (PDS5 cohesin associated factor B)
- CKAP5 (cytoskeleton associated protein 5)
- NUP58 (nucleoporin 58)
- USP37 (ubiquitin specific peptidase 37)
- NF1 (neurofibromin 1)
- CDC42BPA (CDC42 binding protein kinase alpha)
- XPO1 (exportin 1)
- EPRS1 (glutamyl-prolyl-tRNA synthetase 1)
- TM9SF3 (transmembrane 9 superfamily member 3)
- TAF1D (TATA-box binding protein associated factor, RNA polymerase I subunit D)
- ANP32A (acidic nuclear phosphoprotein 32 family member A)
- TNPO1 (transportin 1)
- RPS6KA3 (ribosomal protein S6 kinase A3)
- LARS1 (leucyl-tRNA synthetase 1)
- RPS19 (ribosomal protein S19)
- APBB2 (amyloid beta precursor protein binding family B member 2)
- RB1CC1 (RB1 inducible coiled-coil 1)
- MDM2 (MDM2 proto-oncogene)
- TLK1 (tousled like kinase 1)
- MYH10 (myosin heavy chain 10)
- UBA2 (ubiquitin like modifier activating enzyme 2)
- CDC73 (cell division cycle 73)
- CTNNA1 (catenin alpha 1)
- P4HA1 (prolyl 4-hydroxylase subunit alpha 1)
- RNF145 (ring finger protein 145)
- SSH2 (slingshot protein phosphatase 2)
- LPIN2 (lipin 2)
- KDM6A (lysine demethylase 6A)
- PRRC2C (proline rich coiled-coil 2C)
- WAC (WW domain containing adaptor with coiled-coil)

Decreased expression (100):
TENM3, SLIT2, GAPDH, RAD51B, NR5A2, NPAS3, SCD, HMGA1, PABPC1, ATP11A, ADGRG6, MLIP, MCTP1, RPL11, TBC1D32, ATP5F1B, TEAD1, FOXO3, TOX, LOC112694756, CITED2, CTNNA2, GRID2, PCNX4, EGR1,
NEBL, BACH2, ACTG1, CADM2, FMNL2, WLS, ZNF207, SRSF3, FLNA, MYC, GNB1, TTC28, RIGI, PFN1, PHLPP1, SERBP1, POTEF, AGO2, PCBP2, PNPT1, PLEKHB2, FAT1, SOX4, RAB7A, SUPT3H,
RPS21, CMSS1, ZNFX1, BRD4, LENG8, TUBB4B, HCFC1, CNOT1, RNASE12, PTCH1, VMP1, CABIN1, ZFP36L1, VEGFC, RSU1, TRIM25, GSE1, ZFP64, SMYD3, RBMX, EXT1, PABPC4, RFX7, GART, RPS15,
NUP98, FUS, ARMH4, NR2C2, EEF2, SALL4, ADAR, SHROOM3, MAGEA4, CARMIL1, TAPBP, PRRC2A, CTPS1, PLCG1, MAP1B, KMT2D, ZNF544, POLR2A, TRRAP, CCNY, RAP1B, PRRC2B, PTPRS, P4HB, CYB5R3

Set: Gallic acid (hydrate)_C-33 A
Gallic acid (hydrate) perturbation in C-33 A cell line (Tahoe Therapeutics)
